MGS1033 Murine C2C12 myotube 3d diff BMP2 induction osteogenic diff v WT GSE51883
Mus musculus, Enrichr library SysMyo Muscle Gene Sets

Study: GSE51883
Set type: genes differentially expressed in disease samples or models against controls
Resource: http://sys-myo.rhcloud.com/

Up-regulated or higher (127):
Ackr3, Adamtsl4, AIM1, Alpl, Angptl2, Aqp1, Arl4d, Aspn, Bdnf, Boc, Ca3, Cav1, Ccn1, Ccn2, Cd24a, Cd28, Cdsn, Cited2, Col11a1, Col1a2, Col8a2, Cpm, Creb3l1, Crlf1, Csf1,
Csf2rb, Csrp2, Cthrc1, Dcn, Dlx1, Dpysl3, Dynap, Ecm1, Edn1, Emb, Emilin2, Enpp2, Epdr1, Fmod, Fstl1, Fxyd5, Gdf15, Gja1, Glis3, Gorab, Gpc6, Gper1, Grem2, Hacd4, Hey1,
Hpgd, Hspb6, Id2, Id4, Il1rn, Il33, Inhba, Insc, Irx3, Jak2, Kazald1, Kctd15, Krt14, Lama4, Lgals2, Lgr4, Lgr6, LHFP, Lox, Lurap1l, Lxn, Ly6a, N4bp2l1, Ncf4, Ndrg1,
Nfkbia, Niban1, Nsg1, Omd, Optn, Id3, P4ha3, Panx3, Pcolce2, Pde8a, Peli2, Pla2g4a, Plaur, Plpp3, Postn, Prelp, Prg4, Prrx2, Prss35, Ptgs1, Ptgs2, Ptpn22, Ptprm, Pxdc1, Rab23,
Rab27b, Rai14, Ranbp3l, Rassf5, Rnd3, Rspo2, Samhd1, Sash1, Sdc3, Selp, Serpine2, Serpinf1, Sfrp2, Slc1a3, Smad6, Snai2, Snhg12, Sp7, Stmn2, Tgfbi, Thbs2, Timp3, Tmem45a, Tnc, Trabd2b,
Unc5b, Vdr
